# Ifosfamide-17 mg/kg in Saline-Rat-Spleen-3d

Organism: Rattus norvegicus
Source: Enrichr library DrugMatrix
Set type: genes differentially expressed in rat or human cells and tissues after a compound
Resource: https://ntp.niehs.nih.gov/drugmatrix/

Up-regulated or higher (287):
Abcc1, Acta2, Acyp1, Adgre5, Adora3, Adprs, Akap8l, Amy2-ps2, Anapc5, Anxa1, Apoa1, Apobec1, Arfgef1, Arhgap27, Arhgdib, Arhgef7, Arpc1b, Atp1b3, Atp5f1d, Bach1, Banf1, Bpgm, Brd2, Bri3, Bsg,
Btf3, C17h6orf62-ps1, C1h19orf12, C1qa, C1qb, C1qc, C2, Cav1, Cavin1, Cavin3, Cblb, Ccdc47, Ccl5, Ccl6, Ccni, Ccnt2, Cd44, Cd48, Cd5, Cd63, Cd74, Cd8a, Cdc42, Cdh1, Cela1,
Cert1, Chd4, Chst10, Clec4a3, Clic2, Clic5, Cln6, Clps, Clu, Cndp1, Cnn2, Cops4, Cops9, Cotl1, Cox5a, Cpa1, Cpb1, Creld2, Csrp1, Cstb, Ctla2a, Ctrl, Ctss, Cxcl10, Ddx27,
Degs1, Desi2, Dhrs1, Dock8, Dstn, Dusp7, Eef1g, ELA2, Entrep3, Ets1, F5, Fabp4, Farsb, Fcgr3a, Fermt3, Fgl2, Flna, Fmnl1, G0s2, Gda, Glod5, Glul, Gngt2, Golga4, Gp2,
Gpnmb, Gstt3, Gzmm, Hand1, Hck, Hip1, Hipk1, Hmga2, Hmox1, Hnrnpa1, Hnrnpf, Hnrnpm, Hprt1, Hrg, Hsbp1, Hspa5, Hspa8, Id3, Il2rb, Il2rg, Impact, Inpp5b, Ipo7, Irf1, Irf5,
Irf7, Itgb2, Itm2c, Jak3, Jchain, Kank1, Khk, Klf4, Kmt5c, Lamp1, Lamtor2, Lck, Lcp1, Lgals3bp, Limd2, LOC100910973, LOC120101643, LOC366772, LOC498277, Lrba, Lrp1, Lsp1, Ltbp4, Lyz2, Mag,
Map3k12, Marcksl1, Mau2, Mbtps1, Med1, Mfge8, Mmp2, Mpnd, Mrpl32, Mxd4, Myadm, Myh9, Myo1g, Ncln, Ncoa1, Ndufb11, Nedd4, Nherf1, Nisch, Nkg7, Nlgn2, Npm1, Nptxr, Npy, Nr1h3,
Oxa1l, Pabir1, Pcmtd2, Pecr, Per1, Pfdn5, Pik3cd, Pilrb2l2, Pitpnm1, Pla2g1b, Plaat3, Plac8, Plekha1, Plpp3, Pnrc2, Popdc2, Ppp1ca, Prdx1, Prex1, Prf1, Prpf39, Prph, Prr14l, Psma1, Psmb10,
Psmb9, Psme2, Ptcd3, Ptpn18, Ptpn7, Ptprc, Ptpro, Pycard, Rab11b, Rab3ip, Rab5if, Rai14, Rarres2, Rassf5, RGD1561181, Rnasek, Rnf10, Rnf114, Rnf5, Rpl10, Rpl12, Rpl29, Rpl35a, Rpl6, Rps11,
Rps19, Rps20, Rps7-ps20, Rrbp1, Rsad2, RT1-Da, Rtl8a, S100a4, S100a9, Samd9, Sdcbp, Sdf4, Selenop, Septin1, Septin2, Septin4, Serpinb9, Sert1, Sft2d1, Shisa5, Skap2, Slc25a36, Slc40a1, Smad5, Snw1,
Spic, Srsf11, Srsf5, Ssr2, Stmp1, Stx7, Sycn, Tacr1, Tagln, Tagln2, Tcf7, Tgfbr1, Thada, Thoc5, Thrap3, Tln1, Tmed10, Tmem176a, Tnfsf12, Tns1, Tpm2, Tpm4, Trex1, Trir, Trrap,
Tsc22d1, Vcam1, Vegfa, Vps29, Vps51, Vsir, Vwf, Wbp2, Ywhah, Zfp36l2, Zmiz2, Zmynd8

Down-regulated or lower (313):
Ece1, Lyl1, Ndufb8, Cdkn2c, Sod1, Bst1, Rack1, Notch2, Xpo7, Prmt2ip, Trappc2, Kifc1, Gmfg, Marf1, Bcas2, Tuba1b, Acaa2, Cggbp1, Eif5, Dnase1l3, Casp2, Zfp260, Rps17, Nek7, Psmb3,
Cr1l, Sdhb, Cnot8, Dhrs11, Acadl, Eef1b2, Cd37, Vdac3, Ip6k1, Nedd4l, Dnajc9, Pld2, Jmjd1c, Pacc1, Sparc, Kel, Oas1k, Use1, Cnot10, Micos10, Rpl23, Tspan3, Phb2, Copb2, Nsun2,
Fcmr, Pgap6, Psmc2, Tmem50a, Ybx3, Babam2, Atp6ap2, Mgp, Tubb4b, Abi3bp, Lypla2, Il16, Rps10, Ikzf5, Copz1, Ints14, Alad, Txn1, Klc1, Prr14, Fxyd2, Pnp, Ldha, Srrm2, Katnbl1,
Dync1i2, Hnrnpk, Slpi, Osbpl9, Itpa, Mki67, Isca1, Kansl2, Tmed7, Vdac2, Rps6, Fos, Churc1, Ibsp, Cyb561a3, Dnmt1, Slc25a30, Actl6a, Vmp1, Arl5c, Tram1, Tubb5, Hmgb2, Mmp14, Klf6,
Rec114, Hbs1l, Gars1, Dyrk2, Maf1, Fbxo7, Atosb, Shmt2, Psmd13, Zfp36l1, Ccng1, Fyttd1, Il18, Cdk1, Cxcl12, Psmc1, Fth1, Rmnd5a, Qki, Fam89b, Sumo3, Ebf1, Psmc4, Fam76a, Srd5a3,
Nxt1, Macroh2a1, HIAT1, Ypel4, Ckap5, Tmpo, Ddx6, Etf1, Spop, Rrm1, Polr2g, Sf3b2, Tmcc2, Bcap31, Vim, Eif2s1, Rpl10a, Stap1, LOC641523, Mrpl28, ARD1, Tln2, Tcp1, Snrnp27, Sub1,
Kmt5a, Nifk, Cul3, Tpt1, Atp5f1a, Tsc22d4, Rbm8a, Akap17a, Cxxc5, Cisd1, Ca2, Wipf1, Mybl2, Guk1, Rpl32, Lsm5, Cebpd, Cenpt, Ddx24, Hdac1, LOC100912041, Lig4, Ube2l3, Ptpa, Kcnn4,
RT1-DMb, Hk1, Alas2, Fam98a, Tfrc, Memo1, Ndufv2, Eln, Carhsp1, Serbp1, Calm2, Prr13, Tmem256, Tor1aip1, Fastkd2, Atf6b, Ccna2, Zfand6, Blk, Acp5, Rsrc2, Ifngr1, Clta, Agrn, Selenof,
Arhgef18, Psmd2, Nme2, Irf2bpl, Atp5mc3, Ptp4a3, Fam111a, Lsm14a, Sike1, Ifrd2, Kdm5b, Stt3b, Tcp11l2, Tyrobp, Ap2m1, Arap1, Ube2j2, C1h9orf40, Pfdn1, Lmbrd1, Gle1, Clk4, Amfr, Psmd4, Tmem14c,
Uhrf2, Urod, Ucp2, Rps15, Pnpla2, Snx5, C1qbp, Sypl1, Txnip, Pts, Ankrd10, Anp32e, Incenp, Psma5, Abhd8, Sult1a1, Asic3, Selenow, Fam174a, Msl2, Rcor1, Bckdhb, Minpp1, Psmg1, Stk10,
Psmb7, Clns1a, Swi5, Fbxw5, Gata1, Uso1, Prdx2, Tmod1, Arl6ip5, Rbm10, Rnps1, Tle5, H1f0, Abcb10, Pklr, Rbbp6, Hmbs, Stmn1, Ankrd13c, Dab2ip, Fcna, Ppie, Mta2, Adss2, Rpl39,
Cdv3l1, Zfp36, Trim27, Sag, Haus4, Tprg1l, Mpp1, Cd53, Hspe1, Gpbp1, Ppp3ca, Tmem263, Cd3d, Rps8, Usp7, Abcb6, Psmd12, Cdca4, Alox15, Gstp1, Prps1, Slc7a12, Cfl1, RGD1564906, Bin1,
Ubl3, Serpini2, Ptpn6, Ran, Racgap1, Ppp1r9b, Adsl, Nfe2, B3GNT1, Fen1, Rps3a, Zdhhc16, Prc1
